Organism: Homo sapiens
Source: Enrichr library LINCS L1000 Chem Pert
Set type: genes differentially expressed after treatment with a drug or compound
Resource: https://clue.io/

Up-regulated or higher (65):
- ITCH (itchy E3 ubiquitin protein ligase)
- HLA-DRA (major histocompatibility complex, class II, DR alpha)
- CDC20 (cell division cycle 20)
- RFX1 (regulatory factor X1)
- DLGAP4 (DLG associated protein 4)
- CDKN2A (cyclin dependent kinase inhibitor 2A)
- KCND3 (potassium voltage-gated channel subfamily D member 3)
- FAM149B1 (family with sequence similarity 149 member B1)
- MEIS3P1 (Meis homeobox 3 pseudogene 1)
- PLEKHH3 (pleckstrin homology, MyTH4 and FERM domain containing H3)
- AKAP13 (A-kinase anchoring protein 13)
- CA12 (carbonic anhydrase 12)
- GTPBP8 (GTP binding protein 8)
- HK2 (hexokinase 2)
- ARHGAP28 (Rho GTPase activating protein 28)
- ASPH (aspartate beta-hydroxylase)
- DSG2 (desmoglein 2)
- EPAS1 (endothelial PAS domain protein 1)
- CLTA (clathrin light chain A)
- RIMS2 (regulating synaptic membrane exocytosis 2)
- CTSE (cathepsin E)
- ADH5 (alcohol dehydrogenase 5 (class III), chi polypeptide)
- CBLL1 (Cbl proto-oncogene like 1)
- KDM3A (lysine demethylase 3A)
- DNAI2 (dynein axonemal intermediate chain 2)
- TMEM230 (transmembrane protein 230)
- NPDC1 (neural proliferation, differentiation and control 1)
- CREB3L1 (cAMP responsive element binding protein 3 like 1)
- DYNLT3 (dynein light chain Tctex-type 3)
- ATP6V0A1 (ATPase H+ transporting V0 subunit a1)
- NPHP4 (nephrocystin 4)
- HLTF (helicase like transcription factor)
- NAXD (NAD(P)HX dehydratase)
- MTMR7 (myotubularin related protein 7)
- MELK (maternal embryonic leucine zipper kinase)
- ADAR (adenosine deaminase RNA specific)
- GNG5 (G protein subunit gamma 5)
- IL6ST (interleukin 6 cytokine family signal transducer)
- CACYBP (calcyclin binding protein)
- PLCE1 (phospholipase C epsilon 1)
- CPD (carboxypeptidase D)
- CLPX (caseinolytic mitochondrial matrix peptidase chaperone subunit X)
- PRAF2 (PRA1 domain family member 2)
- SRPK3 (SRSF protein kinase 3)
- NCR3 (natural cytotoxicity triggering receptor 3)
- PLSCR2 (phospholipid scramblase 2)
- DECR2 (2,4-dienoyl-CoA reductase 2)
- HEBP1 (heme binding protein 1)
- NR0B2 (nuclear receptor subfamily 0 group B member 2)
- CDH3 (cadherin 3)
- CPNE6 (copine 6)
- CEP76 (centrosomal protein 76)
- COLGALT2 (collagen beta(1-O)galactosyltransferase 2)
- SLC29A1 (solute carrier family 29 member 1 (Augustine blood group))
- ACKR1 (atypical chemokine receptor 1 (Duffy blood group))
- NOTCH1 (notch receptor 1)
- CBFA2T2 (CBFA2/RUNX1 partner transcriptional co-repressor 2)
- EFCAB11 (EF-hand calcium binding domain 11)
- EP400 (E1A binding protein p400)
- CHRDL1 (chordin like 1)
- ZWINT (ZW10 interacting kinetochore protein)
- MAP2K2 (mitogen-activated protein kinase kinase 2)
- CD164 (CD164 molecule)
- NBR1 (NBR1 autophagy cargo receptor)
- ZXDB (zinc finger X-linked duplicated B)

Down-regulated or lower (13):
ABCC6, ABCC8, AP3S2, BBX, BIRC5, BTN2A2, CASP1, CCDC40, DNTTIP2, ELSPBP1, FUBP1, MBNL1, ZNF862

Gene list: CPC009 MCF7 6H-thiothixene-10.0
